# CRCGN014_HEPG2_24H:C21

Organism: Homo sapiens
Source: Harmonizome dataset Carcinogenome Chemical Perturbation Carcinogenicity Signatures
Set type: small molecule perturbation
Association: gene-small molecule perturbation associations by differential expression of gene following small molecule perturbation
Measurement: gene expression by L1000 assay

1-nitronaphthalene 40.0 um perturbation at 24 h in HEPG2 (Carcinogenome)

Increased expression (14):
NOTCH1, PPARG, INPP4B, NUDT9, CHN1, E2F2, GARRE1, CBR3, ABCC5, PIH1D1, JADE2, UBQLN2, MAP7, CISD1

Decreased expression (11):
LDHD, CD320, FBXL12, HERPUD1, TLR4, ST6GALNAC2, TM9SF3, RPS4Y1, MRPS2, TM9SF2, REEP5
